Gene set: CRCGN015_MCF10A_48H:N08
Species: Homo sapiens
Database: Harmonizome dataset Carcinogenome Chemical Perturbation Carcinogenicity Signatures
Description: isobutyl nitrite 32.1 um perturbation at 48 h in MCF10A (Carcinogenome)
Set type: small molecule perturbation
Association: gene-small molecule perturbation associations by differential expression of gene following small molecule perturbation
Measurement: gene expression by L1000 assay

Increased expression (2):
- HERC6 (HECT and RLD domain containing E3 ubiquitin protein ligase family member 6)
- LRPAP1 (LDL receptor related protein associated protein 1)

Decreased expression (6):
- S100A8 (S100 calcium binding protein A8)
- MAFF (MAF bZIP transcription factor F)
- BIRC2 (baculoviral IAP repeat containing 2)
- RND3 (Rho family GTPase 3)
- TM9SF3 (transmembrane 9 superfamily member 3)
- UFM1 (ubiquitin fold modifier 1)
